Organism: Homo sapiens
Source: Enrichr library RNA-Seq Disease Gene and Drug Signatures from GEO
Set type: genes differentially expressed between conditions of a GEO RNA-seq study
Resource: http://www.ncbi.nlm.nih.gov/geo/

Up-regulated or higher (497):
DDX11, SF3B3, EPHA4, CCAR1, DLK1, RCN2, LHX2, EEF1B2, ARGLU1, PTPN13, DHFR, BUB1B, DGCR8, HEATR1, SIX6, CCDC14, ESYT1, KIF11, MYO10, HNRNPH3, IGFBP5, MKI67, TEAD2, KNL1, NPIPA1,
RFWD3, PIK3R3, TOP2A, NRG1, SF3B1, CCNB1, PTBP1, ACIN1, PDE7A, TAF15, RPSA, TMEM132B, MAN2A1, CENPV, GREB1L, RTKN2, ITGB5, TIA1, CKAP2, ANP32A, RCC2, MTATP6P1, SRSF3, SLC7A11, LUC7L3,
EPHB4, COTL1, RECQL4, PRPF8, MYBL2, NUCLEOLIN, SNRNP200, NAP1L1, C1orf21, LGR4, PARP1, NUSAP1, SKIDA1, PTCH1, ILF2, GLI2, PABPN1, RPS2, RPL41, HECTD2, KHSRP, ZRANB2, LPAR4, MT-CO2, SPON1,
SLC38A2, MGST1, CDK5RAP3, RANBP1, CEP192, CPAMD8, PTPRJ, MCM2, LMAN1, H2AX, BCL2L11, NCAPD2, EWSR1, POU3F1, TBL1X, HMGN2, EIF4EBP2, ETV5, PLXNB1, MATR3, LZTS2, IGF2BP1, SYNGAP1, MSH6, MT-ND1,
FAT1, CTPS1, COL9A1, SKI, SEMA5A, ILF3, TONSL, HNRNPDL, SMC3, XPO7, ARID1A, FANCI, FUBP1, LIN28B, TP53, CNBP, TXLNGY, GMPS, PABPC4, TYRO3, PAX2, SRRM2, CSRP2, PGAP1, EPB41,
LBR, MACROH2A1, CPSF7, RABL6, KIF15, RPA1, SMARCC1, FEZF1, TARDBP, SLC5A3, FGF23, COL2A1, TPX2, ATRX, KIF18B, ZNF664, SUPT16H, GAPDH, SRSF11, PCNA, DEK, BRD3, FUS, DDX3Y, HMGA1,
CLK1, SRSF1, SFRP1, TCERG1, PKDCC, LRP2, ATP1A2, ROBO1, RPS25, KIF20A, ESPL1, LMO3, TTK, SSRP1, RPLP0, MCM6, PATZ1, CCNL2, TCF12, LIN28A, NECTIN1, RAD21, PHIP, NNAT, SALL4,
BRD8, SLC39A10, EFEMP1, PLEKHG3, SFPQ, GJC1, TUBB, MYLK, KPNB1, RBM15B, DPYSL3, MCM4, CENPE, LARP7, LIG1, POLD1, MYH10, FZD8, PTPRS, RXRA, CDK4, CXXC4, EIF5, MSH2, CSDE1,
IPO5, HP1BP3, PCSK5, EP400, TFDP2, EFNA5, HSP90AB1, INAVA, TCF7L2, ECT2, PNN, CPSF6, TIAM1, HNRNPC, POU2F1, TCF3, HNRNPA2B1, DTX4, PNISR, PRKDC, HNRNPA1, SPATA13, PPP1CC, YBX3, HMGA2,
SYNCRIP, CIT, CREBBP, XRCC5, NAA50, MBTD1, SKP2, MDN1, NUP205, HIP1, CHTF18, USP49, RPS4X, SON, NRIP1, SREK1, MCM3, ARID1B, LMNB2, NELL2, HMGB2, RRM1, ZNF286A, TCOF1, PAICS,
KIF23, DCP2, SMOC1, AIF1L, FGFR1, MAT2A, ASPM, NSD2, GPC3, U2SURP, HNRNPAB, HUWE1, KDM3B, PAPLN, HMGN1, FJX1, TOP1, SOX2, DNMT1, SOX21, PTPRG, HNRNPU, HCFC1, SMC1A, ADNP,
THRAP3, DYNLL2, TRA2B, NUP160, NUDT21, SHMT2, SET, MT-CO1, FBN2, NUP210, MT-ATP6, NR6A1, CREBZF, CAPRIN1, SPAG5, CPSF1, FZD5, TRIM28, HNRNPA0, DBN1, WNT5B, RBMX, TYMS, BPTF, NPM1,
BCAT1, HDGF, OGT, ERF, HDAC7, RPL9, S1PR3, MIS18BP1, LMNB1, LTBP1, CECR2, DDX39B, CBS, USP44, ANP32E, PLCG1, TACC3, CCNB2, TMPO, PCM1, EIF3C, TIMELESS, TRIM71, GNAS, BIRC5,
CHD1, EZH2, ZIC2, AC011043, GIGYF1, PREX2, PAMR1, CARM1, RPLP1, SP3, CCNA2, MT-ATP8, ORC1, KNTC1, HNRNPM, MT-CO3, NT5DC2, SIX3, SALL2, RAN, U2AF2, TLE4, MT-CYB, PHGDH, FBLN1,
G3BP1, HMGB1, PFAS, RRM2, PRMT1, HNRNPR, ANP32B, MAZ, PNRC2, SRSF2, KIF22, SRSF10, RP11-325O24, FRZB, WEE1, PTPRZ1, MT-ND2, FIGN, RPL10A, CLIC4, SRSF7, SSBP2, PTN, GARS1, CHAF1A,
TGIF2, SLC38A1, SRCAP, NID1, GTF2I, IARS1, KDM2B, SLC6A8, RBMS1, HNRNPA3, ENAH, ANKRD10, SFRP2, ZMYND8, DDX3X, SALL1, TNC, BAHCC1, CTNNBIP1, MACROH2A2, EIF3B, NCAPG, SRRT, EIF4G1, USP1,
IGF2BP3, CDC7, NASP, DHX9, DEPDC1B, CCT5, QSER1, PRP4K, FERMT2, SF1, PAXBP1, DHX15, BCLAF1, ZNF219, RBM39, XRCC6, FLRT3, NAE1, ADGRL1, UNG, CDH11, PHF6, SMC2, DCBLD2, MARCKSL1,
UBTF, LRRC37A4P, SRSF6, BRIP1, EHMT2, SERBP1, CSE1L, CDK2AP1, PABPC1, PSIP1, LRIG1, NUP62, HNRNPD, POLE, BRPF3, H2AZ1, SLC1A5, PRSS23, KIFC1, MTHFD2, XRN2, ERBB2, RP11-206L10, UHRF1, PSAT1,
MDC1, FBN3, DDX17, YBX1, SMPD4, H3-3A, CENPU, CENPF, SMC4, FOXM1, ACVR2B, CBX2, CNN3, WDR6, TUBA1B, HELLS, NOP56, HECTD1, HNRNPH1, DPYSL5, RAX, PCDH18, CBX5, SINHCAF, RBBP4,
PIMREG, NUCKS1, CCAR2, FANCD2, SRRM1, CTNNAL1, MCM5, DLGAP5, DTL, ALPL, MCM7, DDX5, RIF1, BRCA1, NONO, HNRNPK, SMO, CHD7, DOT1L, FASN, CNOT1, HNRNPL

Down-regulated or lower (496):
ABR AC010970 ACTB ACTG1 ACTR2 ADAM19 ADAMTS18 AFAP1 AFF4 AGO1 AGRN AHNAK AKAP12 AKT3 ALDOA ANTXR1 ANXA2 ANXA5 ANXA6 AP000769 AP2B1 APC2 APLP1 APLP2 APOE
APP ARCN1 ARF1 ARHGEF12 ARMCX3 ATCAY ATF3 ATP1A1 ATP1A3 ATP1B2 ATP5F1B ATXN3 AXIN2 BAIAP3 BAMBI BASP1 BMP7 BMPR2 BPNT2 BSG C14orf132 CACHD1 CACNG4 CALB1 CALD1
CALM1 CALM2 CALM3 CALR CALU CANX CAP1 CBL CBLN1 CCN2 CCND1 CCNI CD47 CD63 CDC42 CDC42BPB CDC50A CDH1 CDH2 CDH6 CDK6 CDKN1C CDON CEP170 CHPF
CITED2 CKB CLCN3 CLDN6 CLSTN3 CLTC CLU CMIP CNTN2 CNTNAP2 COL11A1 COL18A1 COL1A1 COL1A2 COL3A1 COL4A1 COL4A2 COL4A5 COL4A6 COL5A1 COL5A2 COL6A1 COL6A2 COL6A3 COL9A3
COLEC12 COPA COPB2 CORO1C CRABP2 CREB3L2 CREB5 CRIPTO CRMP1 CSNK1E CSRNP3 CTNNA1 CTNNB1 CTSB CYB5R3 CYFIP2 CYP51A1 DAAM1 DACH1 DAZAP2 DCAF7 DCC DCHS1 DCLK1 DCT
DCX DDR1 DDX6 DHCR24 DNER DOK4 DRAXIN DSG2 DSP DSTN DYNC1H1 EDNRB EEF1A1 EEF1A2 EEF1G EEF2 EFNB2 EFR3B EIF1 ELAVL3 EMX2 ENC1 ENO1 ENO2 EPHA7
EPPK1 ERGIC1 EXT1 EZR FAM168B FAT4 FBLN2 FDFT1 FGFR2 FKBP4 FLNA FLNB FLNC FN1 FOXG1 FOXK1 FSCN1 FSTL1 FTH1 FTL FZD3 GABARAPL1 GABRP GALNT10 GAP43
GAS1 GDI1 GFPT1 GLG1 GLI3 GNAO1 GNB1 GNB2 GNB4 GNG2 GNS GOLM2 GPC1 GPC2 GPC4 GPI GPM6A GSE1 GSTP1 GTF2IP4 H1-0 H3-3B HAPLN1 HDLBP HECTD4
HERC2 HERC2P2 HES4 HHLA1 HIPK2 HK1 HLTF HMGCR HMGCS1 HS6ST1 HSP90B1 HSPA5 HSPA8 HSPB1 HSPG2 IBTK ID1 ID4 IDS IFITM1 IGDCC3 IGF2 IGF2R IGFBP2 IGFBPL1
IGSF3 IL17RD INA IQGAP1 IRF2BP2 IRF2BPL ISLR2 ITGB1 ITM2B ITM2C IVNS1ABP JAG1 JARID2 JUND KDELR1 KDELR2 KDM5B KDM6B KDR KIDINS220 KIF1A KIF1B KIF21B KIF3C KIF5B
KIF5C KLC1 KMT2C KRT18 KRT19 KRT8 L1CAM LAMA5 LAMB2 LAMC1 LAMP2 LASP1 LDHA LEF1 LENG8 LIFR LRATD2 LRP1 LSAMP LTBP4 MAGED1 MAGED2 MAP1A MAP1B MAP2
MAP4 MAP6 MAPT MARCKS MEGF8 MIB1 MID1 MIR9-1HG MLF2 MLLT11 MMP14 MMRN1 MORF4L2 MPZL1 MSI2 MSMO1 MT-ND5 MT-ND6 MTRNR2L12 MYH9 MYO6 NAV1 NCAM1 NCAN NDRG4
NEBL NEFL NEFM NFASC NFE2L1 NID2 NLGN2 NLRP1 NOS2 NOTCH1 NOTCH2 NRP2 NXN ODC1 P4HB PACS1 PACS2 PALLD PAM PANK3 PAX6 PBX3 PDE4D PDE4DIP PDIA3
PDIA4 PDZD4 PEG10 PFKP PFN2 PGK1 PGM1 PHLDA1 PITPNM1 PJA2 PKM PLD3 PLEKHB2 PLPPR3 PLS3 PLTP PMEL PODXL POU3F3 POU5F1 PPDPF PPIB PRDM16 PRKAR1A PRRC2B
PSAP PTP4A1 PTPRF PXDN RAB11FIP2 RAB3B RAB6A RAB7A RACK1 RAI14 RELN RERE RGS5 RHOB RHOBTB3 RPL13 RPL13A RPL14 RPL18 RPL23 RPL26 RPL27 RPL28 RPL29 RPL3
RPL38 RPL4 RPL5 RPL7 RPL7A RPL8 RPL9P8 RPN1 RPS18 RPS3 RPS8 RRBP1 RTN3 RTN4 RUFY3 SARAF SCARB2 SCD SCGB3A2 SCRN1 SDC4 SDCBP SDK2 SEC23A SEC31A
SEMA3C SERF2 SERINC1 SERINC5 SERPINB9 SESN3 SEZ6L SEZ6L2 SHC1 SIK2 SLC22A17 SLC22A23 SLC25A6 SLC2A1 SLC2A3 SLC44A2 SLC4A2 SLIT2 SLIT3 SND1 SOX11 SOX4 SOX9 SPAG9 SPARC
SPTAN1 SQSTM1 SREBF2 SRGAP3 STMN2 SULF2 SYNE2 SYT11 TAGLN2 TBC1D16 TCAF1 TENM4 TFPI TFPI2 THBS1 TIMP2 TKT TLE1 TM9SF3 TMBIM6 TMED10 TMED9 TMEM132A TMEM64 TMSB10
TMSB4X TNFRSF19 TNRC18 TOMM20 TPBG TPI1 TPM1 TPM3 TPT1 TRIM2 TRIM24 TSPAN18 TTC3 TTYH1 TTYH3 TUBA1A TUBA1C TUBB2A TUBB2B TUBB3 TXNIP UBA1 UBC USP9X VAT1
VAT1L VCAN VIM WLS WNT2B WNT7B WSB1 WSCD1 XPR1 YWHAE YWHAG YWHAQ YWHAZ ZDBF2 ZFHX3 ZFHX4 ZFP36L1 ZIC1 ZKSCAN1 ZMIZ1 ZNF609

Gene list: Autism iPSCs-derived Neural Cultures Differentiation day 11 GSE61476
Study: GSE61476
